# LJP006 MCF7 3H-afatinib-10

Organism: Homo sapiens
Source: Enrichr library LINCS L1000 Chem Pert
Set type: genes differentially expressed after treatment with a drug or compound
Resource: https://clue.io/

Up-regulated or higher (29):
CXCL1, TUBB2B, TSPAN8, CCL20, CXCL3, EFNA1, DDIT4, TSC22D3, NFKBIA, RPS6KA1, PDZD2, MCOLN1, CXCL8, ATF3, GATA6, CCL4, COL9A3, GADD45B, RGS1, HSPA6, PDE4B, HMOX1, CCL18, CXCL5, BHLHE40,
SELENBP1, ICAM1, SIK1, EPAS1

Down-regulated or lower (17):
SYNE3, SST, ACSL5, YWHAE, CDC42EP3, ALCAM, ATP2A2, CD36, MN1, CLTB, FST, MYOF, VCAN, TPD52L1, ZNF185, YBX3, SCGB2A2
